# A549 FASUDIL 10UM 24H

Organism: Homo sapiens
Source: Enrichr library Sciplex Drug Perturbation Signatures 2025
Set type: genes differentially expressed after treatment with a drug or compound
Resource: https://jaspar.elixir.no/

Up-regulated or higher (500):
ITM2C, SFXN1, OSBPL1A, CRACD, GCLM, PFN1, S100A6, COPS3, VAPB, PABPC1, DYNLRB1, HSPD1, HSPA12A, GAPDH, BTBD1, GLO1, COG8, CORO2A, CALR, UBA2, ANKRD16, ST7L, TM4SF18, PDIA6, DHRS3,
RPS11, CYP1B1, SHQ1, ZFP36L1, KNL1, CLU, PCLAF, NRDE2, RNASE3, CAPZB, PRKDC, EXOC4, FLNA, NCAPG2, TIMM50, RAP1GAP, KRT18, SLC7A5, RAB10, GMPS, ACTN4, STX8, SLC9A1, EIF3A, STIL,
SMCHD1, CNOT10, WDFY3, SRRM2, KPNB1, NUP107, PON3, PA2G4, DAG1, SCD, STEAP2, CCNI, DFFA, CEBPZ, SRPK1, PPIB, CHMP1A, COLGALT1, KPNA2, H3-3B, KIAA0930, PIK3C2A, LMNA, SCFD2, SFRP1,
DAGLB, PCDH9, ATAD2B, SNX17, MRPS23, VPS13D, SMOX, TUBA1C, DENR, SRSF7, PRRC2C, TKT, CNOT9, NUCKS1, CEP78, SNRPB, ANXA2, PTGES3, TRAPPC1, SEC13, STOM, KTN1, DDX3X, PRELID2, PRKCI,
TK1, PRRC2B, MYCBP2, TCF3, MRPS18B, UNK, CHRNA5, NT5C3A, ZW10, TOP2A, NUCB1, FTH1, CKAP4, PAQR5, LDHB, RPS8, CD81, ARL4C, RNF213, GABRB3, CDKL5, ASXL2, RPS29, NDUFAF6, UBR5,
RECK, CUL2, SLC12A2, NTPCR, SETD5, MYOF, ACACA, CEP112, HSPA5, IGFBP4, NCAPD2, LAMP1, EVI5, USP15, SETD2, SLC7A11, SOS1, ANKFY1, FAM193A, UBE4A, GMCL1, PCSK6, PTPN11, SPAG9, GPS2,
ERICH1, SASH1, PFKFB3, LMBR1, USP22, EIF4E, ARB2A, LMF2, ALDH1A1, PIP5K1A, CTSD, KRT81, KDM2B, CNTLN, SPTBN1, ADI1, KANK2, SPC25, FAM168A, CHML, KIF20B, LARP1, BUD23, CGAS, VIM,
G3BP1, MGST1, TPR, TSC22D1, CPSF1, GTF3C1, ARID1B, POLR1A, TMPO, NOP56, AKR1C3, RAB3GAP1, AKR1B10, PDS5A, CYP4F3, BRCA1, RPL4, CTSB, FUBP1, GNPDA1, FASN, SKIL, RPS14, MASTL, SH3PXD2A,
POLA1, COX8A, MANBAL, ATE1, RPL8, CEBPZOS, DEK, TACR1, SPTLC2, CEP250, SHOC2, ROBO1, EBPL, MEGF8, EIF4G1, SFT2D2, B4GALT5, CIZ1, XPO5, FZD9, NR3C1, ZCCHC8, ZDHHC9, KRCC1, KDELR1,
RHBDD1, CENPF, MICU1, SERBP1, MAP4, SRRM1, VRK1, BRIP1, THRAP3, OLA1, MTF2, COL4A4, AOPEP, SLC11A2, CLPTM1, IKBIP, GLYR1, MYBBP1A, YWHAB, GPSM2, SRGN, NXN, CYP4F11, LYN, GPHRA,
ZNF532, PRDX1, ZBTB38, PGRMC1, HNRNPU, METTL2A, ACER3, GPATCH2, KPNA1, RPL13A, YWHAE, LACTB2, NQO1, TMEM87A, TSKU, PRAG1, AMN1, PTDSS1, NAP1L4, SET, PLIN4, GPX2, IFT81, HTATSF1, KDM2A,
SLC3A2, RALY, UQCRC1, HSPA8, CEP128, CAMKMT, VDAC1, CSTF3, ENO1, CCND1, NCOA3, POLR2I, KMT2A, ZC3H13, FAF2, MRPS34, RRAS, DSC3, SLC25A12, HECW1, KCTD13, TIAM2, LEPROTL1, SLC25A5, STRBP,
NPLOC4, RBM15, XBP1, CCDC57, MPG, PBX1, NINL, RSRC2, CYRIB, AP2A2, PNPT1, PSMD11, IGSF11, HMGA2, NTRK3, TGIF1, RTN4RL2, PGRMC2, CLSTN1, RPS2, VPS13A, RPL18, XPO1, LARS1, TOP2B,
EIF1AX, SIN3A, MAP3K2, IPO7, UTRN, ATP5MG, S100A10, MAGT1, PRTFDC1, NUSAP1, FADS2, TGFBR3, POLR2L, ENSA, MECP2, ZRANB3, TRAPPC9, EIF3I, NOP58, CDKAL1, IRAK1, PARN, EIF2S2, TPM3, MLLT3,
DOCK1, GNB1, PPP1CC, PPM1B, HSPH1, EGLN1, ITGB4, DCBLD1, TMSB10, EEF1D, BSG, ALDH3A1, ADISSP, FANCM, KIAA1328, ASPH, TEAD1, PCDHB16, EIF5AL1, DTYMK, SEC31A, COL26A1, RAN, USP49, ZZZ3,
FNDC3B, XRCC5, CYP24A1, HNRNPH1, SLC25A13, WDR62, ZC3H18, TUBB4B, ASH1L, DPP8, MACF1, EIPR1, KRT8, JAK1, RABGAP1L, NRCAM, MAP3K4, PYGL, KIF13A, SCAF11, HMGCS1, SMYD3, PKM, SEC11A, UBE2Q2,
CCND3, AURKA, KNOP1, ZMYND8, MTREX, DDX56, NRIP1, DTL, MGME1, CYB5R3, CANX, CAVIN1, MCM8, PRPF40A, IMMP2L, KHDRBS1, TBC1D15, VAC14, TAF2, CSE1L, MYO10, RPS19, DIAPH1, MAP7, SLC23A1,
RPS17, IFNGR1, TSPAN4, NOL10, UBAP2L, RBL1, SEPTIN7, ELOVL6, RPLP1, PLEC, SRBD1, YIPF6, GPAT3, TAF1D, ECPAS, ANKRD11, PSMB2, CTSC, TNS4, UBE2G1, UBTF, ARPC1B, ZNF143, PTK2, WDR76,
PHB2, PAFAH1B1, TXNRD1, MAP2K1, DNMT1, RPLP2, PUM3, VMP1, HNRNPR, CCDC88A, USP6NL, DGKD, SNX5, GLG1, EMP3, KIF11, EXO1, AHCY, HSP90AA1, NRDC, CCDC137, TMBIM6, SFXN4, ASPM, CUX1,
RHOA, PPM1D, MYL6, ARL13B, RHOQ, LY6E, HNF1A, SMARCC1, PRKD2, P3H2, DENND4A, SPICE1, SIPA1L3, CDK13, RHOBTB3, SMG1, ACLY, AKR1C1, DHFR, GCN1, TUBB, CEACAM6, MSH2, CCDC97, TPI1

Down-regulated or lower (499):
LSM14A, MMAB, EIF2AK3, PSMD8, GCC2, EFNA5, ERC2, LRRFIP1, TRAP1, DNAAF9, TMCC1, SEMA3C, MAP3K21, MED27, VPS35L, TXNDC11, COL5A2, SEPTIN9, IGF2BP1, RPL26, PALLD, SHANK2, FOXP1, VEZT, ITPK1,
VTI1A, TRIP12, GPHN, YWHAZ, CPNE8, PMEPA1, LIN9, PIGB, KIAA0319, SP100, SLC20A2, SYNE2, MICAL3, ANK3, APTX, CTPS2, FLVCR1, PLCB1, PPP2R5C, GOLM1, PLEKHA5, MVP, LRP6, EIF2AK2, GTF2F2,
CDC42BPB, EIF4B, ENOSF1, XPNPEP3, HEATR5B, ZNRF3, NIPSNAP1, PHLPP1, LAMC1, KLF5, PAPPA, C2CD5, LATS2, SESTD1, PDE4D, PDE1C, PTPN4, AATF, DENND5A, LGR4, PPP4R3B, FGD6, ILKAP, HSPA4, NEDD4,
PARVA, BRD10, CDK6, RFX3, DHX57, DENND4C, BABAM2, NEDD4L, TFPI, ZNF609, SDCCAG8, SIPA1L1, RDX, SFTPA2, FAM107B, STAG2, NCOA1, GRB10, TMPRSS4, DYRK1A, ARFGEF2, CBL, CHD6, LINGO2, AFF4,
SQSTM1, RBM6, MYO1E, FGA, FUT8, WDR72, ATP8B1, RSBN1L, VDAC2, PDLIM5, IL1R1, NAAA, PPCDC, FHIT, NRG1, AKAP10, EFTUD2, FBXO42, CDK19, B4GALT1, WASF2, KDM4C, UBE2H, TPD52, ABCC3,
ZZEF1, BCL2L1, HDAC4, PPP1R9A, LPGAT1, LITAF, MAP4K3, RPRD2, CTSA, PIK3C2B, JARID2, SKIC3, KMT2E, DNAAF10, ENTPD5, SIDT1, DDAH1, ATF7IP, CHFR, TANC2, THADA, FAF1, LRMDA, PDXDC1, LIMD1,
NAP1L1, BCAS1, MDM2, R3HDM2, TRAPPC10, CRYBG3, CACNA1D, PDE3A, WWTR1, SLC39A11, SOX4, LRRFIP2, FZR1, MTCL2, TSPAN14, MUC5AC, GPRC5A, EIF3H, TXN2, LPP, PGK1, GEN1, MAVS, LHFPL2, LLGL2,
DUSP16, DOCK10, ZNF652, HACD3, GNE, FLNB, NTN4, PKP4, AHNAK2, DERA, MAST2, NEBL, NSMCE2, ATOSA, JMJD1C, ANTXR1, PRKCA, CLDN2, ZNF566, TARS3, FSTL4, AKAP13, RAP1B, ETFA, NCOA7,
PHF20L1, PTPRK, CHD1L, PRKCSH, AAGAB, ANO6, ATXN3, ACTR2, CRK, PHF20, PLEKHH2, TAOK1, SEPTIN10, GULP1, RNF111, GSTK1, KIFC3, RPL37A, FAM133B, APBB2, WNK1, BCAS3, EPC1, EIF4G3, ELP4,
ZNF346, PTPRM, TTF1, FN1, GMDS, GOSR1, ADGRG6, PHACTR2, FTO, DENND11, MED13L, ARHGAP12, TBC1D8, SERPINE2, BAIAP2L1, ST6GAL2, TNPO3, USP47, EXOC5, CA12, MPRIP, ST8SIA4, LIMCH1, UNC13B, CNTNAP3B,
IGF2BP3, RNF145, ELL2, NCOR1, UBAP2, PPP2R2A, PRPF3, POLG2, ARRB1, THSD4, ACOT9, AGO2, TASOR, MLPH, STRN, ATP1B3, MAGI3, POLR3C, RHPN2, ASL, ZCCHC7, RBFOX2, TAF15, DHX32, VPS13C,
GALNT10, SPATA7, ITFG1, FBXO11, AKT3, PDE10A, SYT1, EEIG1, STK38, PLCD3, PPP6R2, TJP1, SLX4IP, NCOA2, KIF13B, WWC1, ZC3H14, PNKD, CST1, NOSTRIN, APPBP2, POC1B, TUSC3, DTD1, PTPRF,
CASK, ARHGAP21, ZMYM4, SRSF4, SLC35F3, IL18, EXT1, RBM3, RCAN3, WRN, TBCK, AP3B1, PTBP3, CLMN, MKLN1, HADHA, HSPA9, LMTK2, MRTFB, DYM, HERC4, SLC27A2, LONP2, ARFGEF3, CRLF3,
ZFYVE16, YJU2B, TTC1, GPR107, PLA2G4A, CELF1, SFMBT2, WWOX, TMF1, FOCAD, TRPM7, BMPR1B, DLGAP4, SLC25A2, MYO1D, ARHGAP5, LRRC28, EPS8, GNB5, RASAL2, MYLK, RIN2, SLC2A13, PCGF5, RERE,
DYNC1LI2, NAA40, PCYOX1, TFRC, SCRN1, N4BP2L2, R3HDM1, SREBF2, PAPSS2, CP, RBMX, RBM23, CAPZA1, RPL27, USP3, GRID1, MDFIC, ABCC4, SCAMP2, WIPF1, C5AR1, SRGAP1, EPB41L2, PTPN12, BICC1,
SYCP2, STAT3, PSD3, FRMD3, ABLIM1, HIF1A, GPATCH8, FAM114A1, ATXN2, TACC2, RPS6KC1, COPA, DSCAM, DAPK1, CUEDC1, LAMA5, PICALM, NFIA, FBXL18, IGF2BP2, KANSL1, ARHGAP26, PARP4, CAMK1D, MCU,
OPHN1, CAMK2D, RNF149, MUC5B, BICD1, WDFY2, TBL1XR1, RAB1A, ACYP2, ABR, RTN4, BAZ1B, CLIP2, MAML3, EPB41, RPH3AL, BMPR1A, PDE8A, ZFYVE9, CNTN1, ACSL3, FOSL1, SSH1, SLC4A4, UBR1,
KATNBL1, TANK, PUM2, RAD51B, GPCPD1, ST3GAL1, PTEN, PARD3, PATJ, UACA, EBF1, MYO1B, KCNT2, EHBP1, SINHCAF, FMNL2, OST4, RHOT1, NFAT5, AMFR, FARP1, SYNJ2, KMT2C, DOCK5, ATF7IP2,
DIP2B, ZBTB20, GRN, FEZ2, ZMYM2, NIBAN2, RPS6KA3, CCAR1, ZFAND3, AMIGO2, GPRIN3, RHBDD3, GPC6, RECQL, KANK1, ACACB, RBM47, LPAR1, KAT6B, KNTC1, DNMT3A, GNAI1, ITSN2, HIP1, PITPNC1,
UBE2R2, EML4, CREB3L2, TM4SF20, OPA3, SYNRG, ASAP1, ZSWIM6, TMTC2, FDPS, SKI, SBF2, ARHGEF28, DCAF6, NEDD9, ANXA4, GFPT1, AKAP12, GATAD2A, NRP1, NR5A2, ZMYND11, NPC1, STIM1
